Table Mining of CRISPR Studies
Organism: Mus musculus
Source: Enrichr
Each entry lists hits from tables of published CRISPR screens.

Pycard, Aim2, Nlrp12, Mefv, Nlrp6, Nlrp3, Nlrc4, Nlrc3 (Colitis inflammasomes role components mouse, PMC6747943 (Table1))
Apc, Nf2, Nf1, Brca1, Brca2, Trp53 (Comparison knockout patients mouse models, PMC4860525 (Table1))
Pycard, Aim2, Nlrp12, Mefv, Nlrp6, Nlrp3, Nlrc4, Nlrc3 (Inflammasomes role crc components mouse, PMC6747943 (Table2))
